# Dscam-As1-Driven Involves End Usage GSE150591 1

Organism: Homo sapiens
Source: Enrichr library RNAseq Automatic GEO Signatures Human
Set type: genes differentially expressed between conditions of a GEO RNA-seq study

Up-regulated or higher (250):
ABAT, ABCA12, ABCB6, ABCC5, ABCD1, ABHD4, ACADS, ADAM1A, ADAMTS9, ADGRE1, ADIPOR2, AIFM2, AKR1A1, ALDH3B2, ALOX15, AMFR, ANXA6, APH1B, APOL1, APOL2, APOL3, APOL6, ARMCX1, ATP6AP1, B2M,
BAG1, BASP1, BBS1, BLNK, BST2, BTN2A2, BTN3A3, C3, CAB39L, CASP10, CCL28, CCNP, CD274, CFB, CLU, CMB9-22P13.1, CMPK2, COMT, COPG1, CORO1B, CRABP2, CRYBG1, CSTA, CSTB, CTSS,
DDIT3, DDR1, DDX60L, DHCR24, DNAJA4, DNAJB2, DRAM1, DUSP13B, ECH1, EEF1A2, EEIG2, EPB41L5, ERBB2, ETV7, FAM50A, FBP1, FDFT1, FILIP1L, FMO5, FNBP1, FTH1, GBP1, GBP3, GDI1, GDNF,
GLRX, GOLT1A, GPER1, GPR158, GSS, H1-2, H2AC19, H2BC11, H2BC12, H2BC12L, H2BC4, H2BC5, H3C14, H3C15, HELZ2, HERC6, HGD, HID1, HLA-A, HLA-B, HLA-C, HLA-E, ICAM1, IFI27, IFI35,
IFI6, IFIT1, IFIT2, IFIT3, IFITM10, IGF2R, IKBKE, INSIG1, IQCN, ISG15, ISG20, KCNK2, KMO, KYNU, LAMB2, LCN2, LDLR, LGALS3BP, LGALS9, LIMA1, LPIN1, LSS, MAGED1, MAN2B1, MAP3K8,
MB21D2, MBOAT7, MGST1, MOV10, MUC1, MVP, MX1, MX2, MYD88, MYOF, NEU1, NFKB2, NFKBIA, NHSL3, NMI, NOCT, NXPE3, OAS1, OAS2, OAS3, OASL, OGFR, OPTN, OSMR, OSR2,
P4HTM, PARP12, PARP14, PCDH1, PIM3, PIP4K2C, PLA2G4C, PLEKHB1, PLPP1, PMP22, POF1B, POR, PPIC, PPP2R5B, PSD4, PSMB10, PSMB8, PSMB9, PSME1, PSME2, QPRT, RAB39B, RAB3D, RAB4B, RANBP9,
RAPH1, RBCK1, RDH11, RELB, RETSAT, RHOC, RNF43, RORC, RP11-295K3.1, RP5-850E9.3, RSAD2, S100A13, S100A14, S100A16, S100A6, S100A8, S100A9, SACK1A, SALL4, SAMHD1, SCD, SCPEP1, SEC24D, SELENBP1, SHISA5,
SIAH2, SLC16A4, SLC19A2, SLC2A6, SLC37A1, SLC41A1, SLC43A2, SLC4A10, SLC50A1, SLC6A14, SMAP2, SP110, SP140L, SPAM1, SPTSSB, SQSTM1, STARD10, STAT1, STAT2, STOM, TACC2, TAP1, TAP2, TAPBP, TFF1,
TIMP1, TMC4, TMEM229B, TMEM265, TMEM86A, TRAFD1, TRANK1, TRIM14, TRIM56, UBE2L6, UBE2QL1, UBL3, UNC13B, UNC13D, UPK2, USP11, USP18, USP35, VPS18, VTN, VWA5A, VWA7, WWC3, ZC3H12A, ZNFX1

Down-regulated or lower (250):
JPH1 SDK1 B3GLCT LFNG LAMC1 MACROD2 DARS1 BCL2 SDK2 MYO5B DEPTOR TIAM1 DARS2 EDA UCK2 ANKH ITFG1 NEBL GLUL ASPM CLASP2 FAM217B CABIN1 JARID2 PIM1
PDZK1 COL4A5 FANCI AC093616.4 CHST8 GRIP1 TANC1 NUSAP1 RIN2 ATRNL1 NCAPG TTC28 SDCCAG8 C2CD3 ERCC6L2 OSBPL8 TTC39C KIF14 LARS1 CLYBL ACBD3 AF011889.5 PACS1 TXLNG TRIO
SPIDR KNL1 EBPL IDS NLN LAMA3 PITPNM2 PEAK1 TMEM231 AFDN PTPRK NUCKS1 GRB2 PBX3 TM4SF1 ERBB4 SKIL CLEC16A XYLT1 FAF1 SLCO3A1 PREX1 ZNF354C NFIA LPP
RUMY4 MYO1D ALDH7A1 METTL15 CDKN3 TRIP13 MAML2 PHKB FHL2 SYTL5 PAICS LARGE1 RNF19A FITM2 LTBP1 ATXN1 DUSP4 CAV1 RNF150 NCKAP5 EP300 AC002398.9 NPIPA7 TRIQK USP5
CLSTN2 INPP5A FARP1 NFATC2IP MAGI1 CCDC91 ZNF185 HMMR RBM3 TINCR GLDN IGFBP5 LYPD1 CFDP1 SDC1 SCFD2 CUX1 MYO10 SMYD3 MAD2L1 PHLPP1 ZNF195 VWA8 RAB3IP CHMP7
NEK6 PUS7 CCNA2 MXI1 RP11-432B6.3 TENM3 SHISA2 PLA2G12A EXOC4 RAMP3 TOP2A SLC39A11 CLMP CTC-432M15.3 USP34 TES CYP24A1 OTULIN MCHR1 PARD3B THBS1 CDH26 RGS6 NARS2 ORM1
MYBL1 TYMS FAM168A GGH POLA1 GPC6 ABLIM1 POLR3G RALGPS1 ZFP36L1 SMTNL2 AC010547.9 PRRC2B DDIAS SMC4 SHANK2 FAM117B PTPRG BMP7 SNX13 RET PMEPA1 PSMB7 STOX2 RNF4
OXCT1 RASAL2 MAP2 NKAIN1 SND1 PRR11 CAV2 STMN3 MTR CEP55 GAPVD1 ZFAND3 COLGALT1 SULF2 MICOS10 OXR1 TRIM36 MYC CEP83 MMS19 CUL7 SIAE CACNG4 PFKFB3 UNC5A
ABHD17C HMCN1 GSTCD RP11-762I7.5 CA2 XRRA1 WDR59 TLN2 TUBGCP4 CMSS1 KLF7 LRP1B FBXL5 CELF1 ATP11C GALNT2 E2F7 SSH2 NAA15 NOC3L CENPF PXYLP1 AC009022.1 RAD51B PKD1L2
WHRN SORCS2 COL18A1 OLFM1 GCSH FASTKD4 DLGAP5 RPRD1A ARHGAP26 COL5A1 SLC1A2 GLB1L2 KRT13 WWC2 DSCC1 GRIK3 EPHA6 RAD54B PAXBP1 WWOX DGKH WASHC4 ATG4C EXO1 PLCB1

Study: GSE150591
